Organism: Homo sapiens
Source: Enrichr library RNAseq Automatic GEO Signatures Human
Set type: genes differentially expressed between conditions of a GEO RNA-seq study

Up-regulated or higher (250):
AC005682.6, AC009502.1, AC010970.2, AC112229.1, AC127070.1, AC243734.1, AEBP1, AHSA1, ALYREF, AMHR2, ANKRD30BL, ANKRD65, ANPEP, AOX1, AP000351.3, ARC, ARHGAP30, ARL14, ASTL, ATF3, AZU1, BAG3, BANP, BBC3, BCL10,
BHLHE40, BNIP5, BTG1, BTG3, BTK, C10orf105, C2, CACYBP, CAND2, CCDC27, CCN1, CCNP, CD79A, CDK2AP2, CDO1, CDRT15P14, CEBPD, CETP, CFB, CH17-8C20.5, CHMP1B, CHORDC1, CHRNA4, CITED2, CKS2,
CLDN23, CLDN4, CLDND2, CNBD2, COL2A1, COPZ2, CSRNP1, CSTF3, CTD-2501B8.1, CTD-2537I9.19, CTD-2554C21.1, CTD-2574D22.6, CTRB2, CXCL8, CXCR5, DCHS1, DDIT3, DEPP1, DIO3, DLGAP2, DLX3, DNAI2, DNAJA1, DNAJB1, DNAJB4,
DRC11L, DRC5, DTX3, DUSP1, DUSP2, DYNLT2, EDN2, EGR2, EGR3, EID3, EIF4EP2, ELF3, FAM90A17, FAM90A25P, FAM90A2P, FCN3, FNDC7, FOS, FOSB, FOSL1, FOXD3, FPR2, FUT6, FUZ, GADD45A,
GADD45B, GADD45G, GAL3ST1, GALR2, GARIN4, GCGR, GDF15, GDF9, GEM, GOLGA6A, GOLGA6B, GPR3, GTF2IRD2, GTF2IRD2P1, H2AJ, HAS1, HBEGF, HSPA1A, HSPA1B, HSPA6, HSPA8, HSPB7, HSPE1, HSPH1, IER2,
IER5, IFITM10, IL13, ING1, INHBC, IQCN, IRF4, ITPKC, JMJD6, JUN, JUNB, KAZALD1, KCNN1, KLF10, KLF4, KRCC1, KRT18P17, KRT42P, LAMA2, LAPTM5, LGR5, LMAN1L, LRRC43, LTA, LYPD3,
MAFB, MAFF, MAGEA6, MAGEB3, MAGOH, MCHR1, MGAT3, MIS12, MOAP1, MT1E, MT1JP, MTRNR2L1, MTRNR2L11, MTRNR2L12, MTRNR2L6, MTRNR2L8, MUC17, NACAD, NFKBIA, NKG7, NKX3-1, NR4A1, NR4A2, NR4A3, NRROS,
NUTM2B, NXNL1, OSM, OVOL1, PCNA, PDE6B, PDE6G, PLK2, PMAIP1, PNRC1, PPP1R15A, PTGER3, PTGS2, PYGM, RAB34, RASL11A, RASL12, RGS16, RGS2, RHOB, RND1, RNF113A, RP1-152L7.5, RP11-104H15.12, RP11-113K21.3,
RP11-2C24.5, RP11-342M1.6, RP11-467L13.5, RP11-69H7.2, RP11-73M18.2, RXFP4, S100P, SACK1A, SACK1C, SEMA4A, SERPINE1, SERPINH1, SERTAD1, SFTPC, SGCA, SGK1, SHISA7, SLC30A1, SLC6A3, SMIM35, SNAI1, SOWAHC, SP7, SRL, SSTR3,
TAC3, TAF7, TBX4, TCEAL9, TEX19, THAP10, THAP2, TIGD3, TLR9, TMED7-TICAM2, TNF, TOB1, TPI1P2, TRIB1, TSC22D3, TSPOAP1, TSPYL4, TUBB8P7, TULP2, UBC, ZFAND2A, ZNF285BP, ZNF425, ZNF501, ZNF853

Down-regulated or lower (250):
NPIPB5, AL135787.1, RP11-291L22.9, CHD7, SPPL2B, NFKBID, AGAP9, WDR27, FER1L4, MT-ND5, TCIRG1, BAIAP3, SPCS2P4, AP000347.2, MAPKBP1, CACNB1, TUBGCP6, UNC13A, NFRKB, RP4-800G7.2, DOCK6, CHAD, GABRP, STAG3L5P, RBM5,
LTB4R, MAVS, CCDC180, PLXNA1, BRD9, SZT2, CCDC188, ABCA7, PLXNA3, PILRB, ANKRD52, MSH5, ZNF445, MEGF6, GOLGA6L5P, AXIN2, FAM229A, RP11-1212A22.1, USP36, BCAM, POLM, FAR2P1, LENG8, GOLGA8B, LRRK1,
RP11-529K1.3, TBC1D16, RP11-110I1.5, PPFIA4, GTF2IP20, PAK3, CCNL2, PLXNB1, ENGASE, SLX4, SDHAP1, CEP250, EP400P1, WASH6P, WASH2P, CTD-2318O12.1, CDRT4, NPIPB3, CEP164, CD226, TMEM86B, UBAP1L, HTT, PAQR6, CRIPAK,
CHRNA10, MICAL1, UVSSA, RP11-206L10.2, ATXN1, RP11-551L14.8, KMT2B, FKBP11, KLHL17, RNF207, NINL, TRIM66, HERC2P9, JMJD7-PLA2G4B, NBPF14, HERC2P2, RIMKLBP1, SGSM2, CDK10, SRPK3, MLXIP, RGL3, TBC1D3B, PABPC1L, TNFRSF25,
WDR62, SLC6A16, RHBDL1, ARHGEF11, MARCHF1, AP5Z1, WDFY2, THBS3, MT-ND6, MTND1P23, DUOX1, SKIC2, GABBR1, ATAD3B, GOLGA8A, CDK12, EGFL8, AC243587.1, AC255361.1, POLE, HYPK, CYTH2, PLCG1, TMEM94, GIGYF1,
SNAPC4, GNRH1, KSR2, D2HGDH, RSKR, LPIN3, RP5-966M1.6, GIPR, FAM193B, NPIPA1, NPIPB4, PGGHG, AGAP5, REC8, ZNF767P, PRMT2IP, ARHGEF4, HOXB5, SRRM2, AGRN, SLC26A6, SNORC, PKD1, NOVA2, SPACA6,
SCART1, TAF1C, POLR1A, ZNF276, AP1G2, CDC42BPB, RP11-392E22.9, DDX11, HHLA1, LAMB2, KLK4, ADGRB1, NISCH, PIEZO1, COL1A1, TMEM198B, DRC2, GSDMB, NR6A1, NSUN5P1, AFG3L1P, FAM157A, AGAP6, ALS2CL, HMGN2P5,
BUB1B-PAK6, RP11-274B21.2, GUSBP9, GOLGA6L9, RIT1, CDK5RAP3, NRBP2, MICALL2, NPHP3, ARHGAP33, MNMIP1, EPPK1, CHKB, PPP1R13B, NBPF19, MROH1, STAT2, CATSPER2, RTEL1-TNFRSF6B, MEGF8, RPL32P3, STARD9, CLCN6, STK36, ANKS6,
STIMATE-MUSTN1, SEC31B, LRP5L, KCND1, PI4KAP2, RP11-419C5.2, KIF21B, ATG16L2, PLEKHH1, BCLAF3, IDUA, NBPF26, RP11-384K6.6, ZDHHC11, DGCR8, CTSK, NBEAL2, LAMA5, PLEC, MAPK8IP3, ZDHHC11B, WDR73, CFP, ANO9, TBC1D3L,
ZNF8, DENND6B, ADCY6, PRODH, RBM33, RP11-514P8.6, PKD1P1, LY6G5B, SLFNL1, RTL10, ARHGAP11B, DRC4, ZNF469, MAN2C1, GP1BA, TTLL3, ABCC10, IL18BP, L3MBTL1, MLXIPL, NAIP, GOLGA2P7, YJEFN3, PRSS53, PPP4R1L

Gene set: Generated H2O2 Hct116 Untreated GSE75962 1
Study: GSE75962
